Gene list: MGS1502 Murine ventricle transverse aortic constriction v control GSE5500
Species: Mus musculus
Database: Enrichr library SysMyo Muscle Gene Sets
Study: GSE5500
Set type: genes differentially expressed in disease samples or models against controls
Resource: http://sys-myo.rhcloud.com/

Down-regulated or lower (68):
Pxmp2, Cmya5, Mlycd, Gstm1, Smim20, Retnla, Aldh5a1, Fndc5, Egflam, Sfxn4, Slc25a34, Acacb, Gstm7, L2hgdh, Pfkfb1, Asb14, Ano10, Mpped2, Rbfox1, Gm9899, Ces1d, Mylk3, Ech1, Slc25a42, Cdkn1c,
Fhod3, Pex11a, Bckdha, Ybx2, Dglucy, Ttll1, Maob, Abcc9, Pptc7, Kyat3, Ppm1l, Kcnd2, Pde4a, Fdft1, Fah, Spata6l, Sned1, Gramd1b, Neo1, Mitf, A530016L24Rik, Angpt1, Ppm1k, Il15, Klhdc1,
Ift81, Pla2g5, Ivd, Adcy9, Selenbp1, Lgals4, Abhd1, Kcnj3, Plxnb1, Fitm2, Trpm4, Vwa8, Tbc1d10c, Ift70a1, Pdp2, Bbs2, Fam174b, Taf1a
